Gene list: LJP005 A375 24H-linsitinib-10
Species: Homo sapiens
Database: Enrichr library LINCS L1000 Chem Pert
Set type: genes differentially expressed after treatment with a drug or compound
Resource: https://clue.io/

Up-regulated or higher (60):
- CXCL11 (C-X-C motif chemokine ligand 11)
- TIPARP (TCDD inducible poly(ADP-ribose) polymerase)
- KLF5 (KLF transcription factor 5)
- PPL (periplakin)
- OASL (2'-5'-oligoadenylate synthetase like)
- NR4A3 (nuclear receptor subfamily 4 group A member 3)
- TNFAIP6 (TNF alpha induced protein 6)
- SPRY1 (sprouty RTK signaling antagonist 1)
- GCNT3 (glucosaminyl (N-acetyl) transferase 3, mucin type)
- MAFF (MAF bZIP transcription factor F)
- RELB (RELB proto-oncogene, NF-kB subunit)
- IL1RN (interleukin 1 receptor antagonist)
- CXCL3 (C-X-C motif chemokine ligand 3)
- AREG (amphiregulin)
- LMO3 (LIM domain only 3)
- EGR1 (early growth response 1)
- JUNB (JunB proto-oncogene, AP-1 transcription factor subunit)
- HMOX1 (heme oxygenase 1)
- EMP1 (epithelial membrane protein 1)
- ELL2 (elongation factor for RNA polymerase II 2)
- HERC6 (HECT and RLD domain containing E3 ubiquitin protein ligase family member 6)
- S100A8 (S100 calcium binding protein A8)
- RGS16 (regulator of G protein signaling 16)
- EFNA1 (ephrin A1)
- CCL20 (C-C motif chemokine ligand 20)
- NINJ1 (ninjurin 1)
- TRDV3 (T cell receptor delta variable 3)
- ATF3 (activating transcription factor 3)
- DNAJC12 (DnaJ heat shock protein family (Hsp40) member C12)
- CD55 (CD55 molecule (Cromer blood group))
- THBS2 (thrombospondin 2)
- SQOR (sulfide quinone oxidoreductase)
- TNFSF4 (TNF superfamily member 4)
- HDAC9 (histone deacetylase 9)
- DOCK9 (dedicator of cytokinesis 9)
- CADM1 (cell adhesion molecule 1)
- IFITM1 (interferon induced transmembrane protein 1)
- MUC4 (mucin 4, cell surface associated)
- KRT17 (keratin 17)
- DDAH1 (dimethylarginine dimethylaminohydrolase 1)
- CEMIP (cell migration inducing hyaluronidase 1)
- CEBPB (CCAAT enhancer binding protein beta)
- GADD45A (growth arrest and DNA damage inducible alpha)
- SCGB2A2 (secretoglobin family 2A member 2)
- NPDC1 (neural proliferation, differentiation and control 1)
- MFHAS1 (multifunctional ROCO family signaling regulator 1)
- RSAD2 (radical S-adenosyl methionine domain containing 2)
- MX2 (MX dynamin like GTPase 2)
- SLPI (secretory leukocyte peptidase inhibitor)
- TUFT1 (tuftelin 1)
- PLCB4 (phospholipase C beta 4)
- MYC (MYC proto-oncogene, bHLH transcription factor)
- TSPAN4 (tetraspanin 4)
- MYO6 (myosin VI)
- H1-2 (H1.2 linker histone, cluster member)
- MYO5C (myosin VC)
- ASS1 (argininosuccinate synthase 1)
- NR4A2 (nuclear receptor subfamily 4 group A member 2)
- IGKV1-5 (immunoglobulin kappa variable 1-5)
- TCIM (transcriptional and immune response regulator)

Down-regulated or lower (17):
- SST (somatostatin)
- GPX1 (glutathione peroxidase 1)
- FAM162A (family with sequence similarity 162 member A)
- FHL1 (four and a half LIM domains 1)
- FGF13 (fibroblast growth factor 13)
- STMN1 (stathmin 1)
- IGFBP7 (insulin like growth factor binding protein 7)
- KCTD12 (potassium channel tetramerization domain containing 12)
- PLOD2 (procollagen-lysine,2-oxoglutarate 5-dioxygenase 2)
- SPOCK1 (SPARC (osteonectin), cwcv and kazal like domains proteoglycan 1)
- TGM2 (transglutaminase 2)
- FABP5 (fatty acid binding protein 5)
- HSPA8 (heat shock protein family A (Hsp70) member 8)
- S100A10 (S100 calcium binding protein A10)
- ALDOC (aldolase, fructose-bisphosphate C)
- CD81 (CD81 molecule)
- MLLT11 (MLLT11 transcription factor 7 cofactor)
